Gene list: CPC006 WSUDLCL2 6H-ro 28-1675 ?-160.0
Species: Homo sapiens
Database: Enrichr library LINCS L1000 Chem Pert
Set type: genes differentially expressed after treatment with a drug or compound
Resource: https://clue.io/

Up-regulated or higher (93):
- ADH5 (alcohol dehydrogenase 5 (class III), chi polypeptide)
- ADRA1A (adrenoceptor alpha 1A)
- AP1M2 (adaptor related protein complex 1 subunit mu 2)
- AP3S2 (adaptor related protein complex 3 subunit sigma 2)
- APOBEC3G (apolipoprotein B mRNA editing enzyme catalytic subunit 3G)
- ARFRP1 (ARF related protein 1)
- ARHGEF3 (Rho guanine nucleotide exchange factor 3)
- ASRGL1 (asparaginase and isoaspartyl peptidase 1)
- ATG9A (autophagy related 9A)
- ATP6V0A2 (ATPase H+ transporting V0 subunit a2)
- BBS4 (Bardet-Biedl syndrome 4)
- BHMT (betaine--homocysteine S-methyltransferase)
- BMP15 (bone morphogenetic protein 15)
- C2CD5 (C2 calcium dependent domain containing 5)
- C5 (complement C5)
- CACNA1I (calcium voltage-gated channel subunit alpha1 I)
- CASKIN2 (CASK interacting protein 2)
- CD7 (CD7 molecule)
- CDH3 (cadherin 3)
- CDHR1 (cadherin related family member 1)
- CEP104 (centrosomal protein 104)
- CEP97 (centrosomal protein 97)
- CHERP (calcium homeostasis endoplasmic reticulum protein)
- CLN3 (CLN3 lysosomal/endosomal transmembrane protein, battenin)
- DKFZP434A062 (uncharacterized LOC26102)
- DR1 (down-regulator of transcription 1)
- DYRK2 (dual specificity tyrosine phosphorylation regulated kinase 2)
- EDA2R (ectodysplasin A2 receptor)
- EDNRB (endothelin receptor type B)
- EFHD1 (EF-hand domain family member D1)
- ELK4 (ETS transcription factor ELK4)
- ELOC (elongin C)
- EPS8 (EGFR pathway substrate 8, signaling adaptor)
- ERLIN1 (ER lipid raft associated 1)
- FAM135A (family with sequence similarity 135 member A)
- FBXO9 (F-box protein 9)
- GORASP2 (golgi reassembly stacking protein 2)
- GRK6 (G protein-coupled receptor kinase 6)
- HLF (HLF transcription factor, PAR bZIP family member)
- IL16 (interleukin 16)
- IL6ST (interleukin 6 cytokine family signal transducer)
- JUN (Jun proto-oncogene, AP-1 transcription factor subunit)
- KATNA1 (katanin catalytic subunit A1)
- KCND3 (potassium voltage-gated channel subfamily D member 3)
- KRT12 (keratin 12)
- LETM1 (leucine zipper and EF-hand containing transmembrane protein 1)
- LHFPL6 (LHFPL tetraspan subfamily member 6)
- LOC220594
- MAN2B1 (mannosidase alpha class 2B member 1)
- METTL4 (methyltransferase 4, N6-adenosine)
- MNAT1 (MNAT1 component of CDK activating kinase)
- NEU2 (neuraminidase 2)
- NOP14-AS1 (NOP14 antisense RNA 1)
- NOX4 (NADPH oxidase 4)
- NPBWR2 (neuropeptides B and W receptor 2)
- NPEPL1 (aminopeptidase like 1)
- PKLR (pyruvate kinase L/R)
- PLP1 (proteolipid protein 1)
- PLSCR2 (phospholipid scramblase 2)
- PLXDC1 (plexin domain containing 1)
- PLXNA1 (plexin A1)
- PMP22 (peripheral myelin protein 22)
- PPP1R14B (protein phosphatase 1 regulatory inhibitor subunit 14B)
- PPP2R5D (protein phosphatase 2 regulatory subunit B'delta)
- PRX (periaxin)
- REEP4 (receptor accessory protein 4)
- RFPL2 (ret finger protein like 2)
- RFX1 (regulatory factor X1)
- RGS5 (regulator of G protein signaling 5)
- RPA1 (replication protein A1)
- RPL18 (ribosomal protein L18)
- RPL31 (ribosomal protein L31)
- RREB1 (ras responsive element binding protein 1)
- SIKE1 (suppressor of IKBKE 1)
- SLC22A1 (solute carrier family 22 member 1)
- SLC29A1 (solute carrier family 29 member 1 (Augustine blood group))
- SLC30A10 (solute carrier family 30 member 10)
- SLC38A6 (solute carrier family 38 member 6)
- SLC38A7 (solute carrier family 38 member 7)
- SLC3A2 (solute carrier family 3 member 2)
- SND1-IT1 (SND1 intronic transcript 1)
- SOD2 (superoxide dismutase 2)
- SOX11 (SRY-box transcription factor 11)
- SPINK2 (serine peptidase inhibitor Kazal type 2)
- SPPL2B (signal peptide peptidase like 2B)
- SRC (SRC proto-oncogene, non-receptor tyrosine kinase)
- SSTR3 (somatostatin receptor 3)
- TIMCC (TIM double twin CX3C motif chaperone)
- TNFAIP8 (TNF alpha induced protein 8)
- TRIM13 (tripartite motif containing 13)
- WASHC3 (WASH complex subunit 3)
- WSB2 (WD repeat and SOCS box containing 2)
- ZNF10 (zinc finger protein 10)

Down-regulated or lower (73):
RETREG2, RPP38, FEZ2, P2RY13, CETN3, AKR1C1, CNGB1, HUS1, ZSCAN5A, CLEC16A, DCTN5, GAR1, ACTL8, ZSWIM1, IGF1R, NAXD, SFRP1, ELAVL1, LHCGR, AOX1, ATG12, NRCAM, CADM4, EML3, GPD2,
IPO7, CENPS, DPT, FBN1, IARS2, ANKRA2, FEN1, MOG, VIPAS39, CD24, RFC5, FKBP1A, DSG2, PSD4, CCNH, ACTL7B, ACRV1, WWOX, HEMK1, NALF2, CTSD, CERS4, ZSCAN18, KARS1, CSNK1G1,
CCDC181, ZSCAN2, ARID4B, DNAJC1, DNMT1, RALB, EGR1, LPAL2, HOXD10, NTRK2, CLDN4, ALDH9A1, TRAPPC13, TRIB1, EPB41L2, KEAP1, FFAR2, DCTD, ESR1, API5, FKBP4, EHD1, AHCYL2
